Organism: Homo sapiens
Source: Harmonizome dataset CMAP Signatures of Differentially Expressed Genes for Small Molecules
Set type: small molecule perturbation
Association: gene-small molecule associations by differential expression of gene following small molecule perturbation
Measurement: gene expression by microarray

Increased expression (99):
CTDSPL ADCY2 VPS9D1 ZMAT4 INO80D COMMD4 VPREB1 NR1H4 IL1RN AGBL3 AKAP11 RNF32 NCALD GPATCH4 SH3GL3 COL5A1 KRT7 ARID5A IGHG1 TBC1D30 TNIK DCAF1 GIMAP5 SLC2A1 ASTN2
GDPD3 RUNX1 GRIK5 CYRIB CYP4F2 COL4A4 RAPGEF5 PLA2R1 ZNF518A ADCY9 CFH ABCB9 LMO3 NOS1 ZNF141 CDC14A PACC1 EPS8L1 SRCAP OXCT2 NFATC3 BCL2 CXCL5 HBS1L SP100
FCAR NPY6RP ARK2N ZNF613 BTBD18 ATP6V0A1 NAV3 PDE4DIP PLA2G7 FBXO11 PITX2 BLZF1 ZNF268 PCSK6 ATP6V0A2 ACTN2 PKP4 TGM4 ZNF614 KLF4 KIT NNMT PLXNA2 TFAP2A JHY
RUNX1T1 DNMT3A ZFAND5 PIGO SYN2 TLX3 FAIM2 SEMG2 MAN2A2 REPS1 PCDH17 SARM1 SUGP1 SCN2A MIER2 INHBC SYT17 RPS3A YIPF4 TTLL5 MAP3K1 ATXN7L1 THSD4 ATXN2L

Decreased expression (99):
- ACE (angiotensin I converting enzyme)
- ADGRB2 (adhesion G protein-coupled receptor B2)
- AK5 (adenylate kinase 5)
- ALOX12 (arachidonate 12-lipoxygenase, 12S type)
- ATP1A3 (ATPase Na+/K+ transporting subunit alpha 3)
- AXIN1 (axin 1)
- C22orf46P (chromosome 22 open reading frame 46, pseudogene)
- CAMKMT (calmodulin-lysine N-methyltransferase)
- CASP5 (caspase 5)
- CASS4 (Cas scaffold protein family member 4)
- CCL2 (C-C motif chemokine ligand 2)
- CDHR2 (cadherin related family member 2)
- CELP (carboxyl ester lipase pseudogene)
- CNN1 (calponin 1)
- COMP (cartilage oligomeric matrix protein)
- CPSF7 (cleavage and polyadenylation specific factor 7)
- CXCR2 (C-X-C motif chemokine receptor 2)
- DEAF1 (DEAF1 transcription factor)
- DGCR5 (DiGeorge syndrome critical region gene 5)
- DSPP (dentin sialophosphoprotein)
- EYA3 (EYA transcriptional coactivator and phosphatase 3)
- FAM120C (family with sequence similarity 120 member C)
- FGF20 (fibroblast growth factor 20)
- FLT4 (fms related receptor tyrosine kinase 4)
- FRMPD1 (FERM and PDZ domain containing 1)
- FRS3 (fibroblast growth factor receptor substrate 3)
- GABRP (gamma-aminobutyric acid type A receptor subunit pi)
- GLS2 (glutaminase 2)
- GRM4 (glutamate metabotropic receptor 4)
- H1-3 (H1.3 linker histone, cluster member)
- H2AC18 (H2A clustered histone 18)
- HAMP (hepcidin antimicrobial peptide)
- HESX1 (HESX homeobox 1)
- HOXB2 (homeobox B2)
- HSPB6 (heat shock protein family B (small) member 6)
- IGKV3-20 (immunoglobulin kappa variable 3-20)
- IL2 (interleukin 2)
- IMPG1 (interphotoreceptor matrix proteoglycan 1)
- IRF2BP1 (interferon regulatory factor 2 binding protein 1)
- KANSL3 (KAT8 regulatory NSL complex subunit 3)
- KDM5C (lysine demethylase 5C)
- KIAA1549L (KIAA1549 like)
- KIF13B (kinesin family member 13B)
- KIRREL1 (kirre like nephrin family adhesion molecule 1)
- KLC2 (kinesin light chain 2)
- KLF13 (KLF transcription factor 13)
- KLHL36 (kelch like family member 36)
- KMT5A (lysine methyltransferase 5A)
- KRT31 (keratin 31)
- LATS1 (large tumor suppressor kinase 1)
- LENEP (lens epithelial protein)
- LIME1 (Lck interacting transmembrane adaptor 1)
- LY6D (lymphocyte antigen 6 family member D)
- LY6G6C (lymphocyte antigen 6 family member G6C)
- MGP (matrix Gla protein)
- MMP13 (matrix metallopeptidase 13)
- MTHFSD (methenyltetrahydrofolate synthetase domain containing)
- MTSS2 (MTSS I-BAR domain containing 2)
- MUC3A (mucin 3A, cell surface associated)
- MYO15A (myosin XVA)
- NACA2 (nascent polypeptide associated complex subunit alpha 2)
- NOTCH4 (notch receptor 4)
- ODF2 (outer dense fiber of sperm tails 2)
- OR10H1 (olfactory receptor family 10 subfamily H member 1)
- PACS1 (phosphofurin acidic cluster sorting protein 1)
- PALM (paralemmin)
- PCDH12 (protocadherin 12)
- PDE12 (phosphodiesterase 12)
- PIP (prolactin induced protein)
- PLBD1 (phospholipase B domain containing 1)
- PLXNB3 (plexin B3)
- PRM2 (protamine 2)
- PRSS53 (serine protease 53)
- RAB40A (RAB40A, member RAS oncogene family)
- RAPSN (receptor associated protein of the synapse)
- RGCC (regulator of cell cycle)
- SBNO2 (strawberry notch homolog 2)
- SCIN (scinderin)
- SIX3 (SIX homeobox 3)
- SLC16A6 (solute carrier family 16 member 6)
- SLC18A2 (solute carrier family 18 member A2)
- SLC5A2 (solute carrier family 5 member 2)
- SLC9A2 (solute carrier family 9 member A2)
- SMPD2 (sphingomyelin phosphodiesterase 2)
- SPTBN2 (spectrin beta, non-erythrocytic 2)
- SRD5A3 (steroid 5 alpha-reductase 3)
- SSBP3 (single stranded DNA binding protein 3)
- STEAP4 (STEAP4 metalloreductase)
- SULT1B1 (sulfotransferase family 1B member 1)
- SYCP2 (synaptonemal complex protein 2)
- TBC1D22B (TBC1 domain family member 22B)
- TLN1 (talin 1)
- TRAIP (TRAF interacting protein)
- TRPV6 (transient receptor potential cation channel subfamily V member 6)
- TTLL1 (TTL family tubulin polyglutamylase complex subunit L1)
- TUBA3C (tubulin alpha 3c)
- WNT1 (Wnt family member 1)
- ZNF280B (zinc finger protein 280B)
- ZNF76 (zinc finger protein 76)

Gene list: letrozole-4240
